Set: MGS1226 Murine age9to12wk heart oral dose fatty acid trilinolein v control GSE30495
Species: Mus musculus
Database: Enrichr library SysMyo Muscle Gene Sets
Study: GSE30495
Set type: genes differentially expressed in disease samples or models against controls
Resource: http://sys-myo.rhcloud.com/

Down-regulated or lower (129):
- 1110002E22Rik (RIKEN cDNA 1110002E22 gene)
- 4930465K10Rik (RIKEN cDNA 4930465K10 gene)
- Abhd17c (abhydrolase domain containing 17C)
- Actr3 (ARP3 actin-related protein 3)
- Afap1l1 (actin filament associated protein 1-like 1)
- Akap1 (A kinase anchor protein 1)
- Akap6 (A kinase anchor protein 6)
- Akr1c14 (aldo-keto reductase family 1, member C14)
- Akt1 (Akt serine/threonine kinase 1)
- Ankrd1 (ankyrin repeat domain 1)
- Ano4 (anoctamin 4)
- Apln (apelin)
- Apod (apolipoprotein D)
- Atp1a1 (ATPase, Na+/K+ transporting, alpha 1 polypeptide)
- Bag4 (BCL2-associated athanogene 4)
- Bend3 (BEN domain containing 3)
- Bhlhe40 (basic helix-loop-helix family, member e40)
- Blcap (bladder cancer associated protein)
- Ccnd1 (cyclin D1)
- Cd200 (CD200 molecule)
- Cdk8 (cyclin dependent kinase 8)
- Cilp (cartilage intermediate layer protein, nucleotide pyrophosphohydrolase)
- Cish (cytokine inducible SH2-containing protein)
- Clmp (CXADR-like membrane protein)
- Csde1 (cold shock domain containing E1, RNA binding)
- Cxcr4 (C-X-C motif chemokine receptor 4)
- Cyrib (CYFIP related Rac1 interactor B)
- Daam1 (dishevelled associated activator of morphogenesis 1)
- Ddx3x (DEAD box helicase 3, X-linked)
- Dipk2a (divergent protein kinase domain 2A)
- Eea1 (early endosome antigen 1)
- Efhd1 (EF hand domain containing 1)
- Ephb3 (Eph receptor B3)
- Errfi1 (ERBB receptor feedback inhibitor 1)
- Ets1 (Ets proto-oncogene 1, transcription factor)
- Fblim1 (filamin binding LIM protein 1)
- Fbn1 (fibrillin 1)
- Fgf16 (fibroblast growth factor 16)
- Gimap6 (GTPase, IMAP family member 6)
- Gja1 (gap junction protein, alpha 1)
- Gm16793 (predicted gene, 16793)
- Gng8 (guanine nucleotide binding protein (G protein), gamma 8)
- Gp9 (glycoprotein 9 platelet)
- Gpr146 (G protein-coupled receptor 146)
- Hk1 (hexokinase 1)
- Hspb8 (heat shock protein family B (small) member 8)
- Irx4 (Iroquois homeobox 4)
- Itga6 (integrin alpha 6)
- Kcnq1 (potassium voltage-gated channel, subfamily Q, member 1)
- Klhl40 (kelch-like 40)
- Lmo2 (LIM domain only 2)
- Lmod3 (leiomodin 3 (fetal))
- Loxl2 (lysyl oxidase-like 2)
- Lpgat1 (lysophosphatidylglycerol acyltransferase 1)
- Lrrc3b (leucine rich repeat containing 3B)
- Lrrc4b (leucine rich repeat containing 4B)
- Lrrc8b (leucine rich repeat containing 8 family, member B)
- Magi3 (membrane associated guanylate kinase, WW and PDZ domain containing 3)
- Man1c1 (mannosidase, alpha, class 1C, member 1)
- Marcks (myristoylated alanine rich protein kinase C substrate)
- Mcl1 (myeloid cell leukemia sequence 1)
- Mgat5 (mannoside acetylglucosaminyltransferase 5)
- Micall1 (microtubule associated monooxygenase, calponin and LIM domain containing -like 1)
- Mmp15 (matrix metallopeptidase 15)
- Mtss1 (MTSS I-BAR domain containing 1)
- Myh7 (myosin, heavy polypeptide 7, cardiac muscle, beta)
- Myocd (myocardin)
- Nabp1 (nucleic acid binding protein 1)
- Nav3 (neuron navigator 3)
- Nrp1 (neuropilin 1)
- Nrp2 (neuropilin 2)
- Optn (optineurin)
- Pbk (PDZ binding kinase)
- Perm1 (PPARGC1 and ESRR induced regulator, muscle 1)
- Phlda1 (pleckstrin homology like domain, family A, member 1)
- Plxdc1 (plexin domain containing 1)
- Plxnd1 (plexin D1)
- Podxl (podocalyxin-like)
- Popdc2 (popeye domain containing 2)
- Ppp1r3c (protein phosphatase 1, regulatory subunit 3C)
- Pramel27 (PRAME like 27)
- Prkar1a (protein kinase, cAMP dependent regulatory, type I, alpha)
- Prkcq (protein kinase C, theta)
- Prune2 (prune homolog 2)
- Pxdn (peroxidasin)
- Qki (quaking, KH domain containing RNA binding)
- Rabl3 (RAB, member RAS oncogene family-like 3)
- Rasgrp3 (RAS, guanyl releasing protein 3)
- Rgs7bp (regulator of G-protein signalling 7 binding protein)
- Rhbg (Rh family B glycoprotein)
- Rnf150 (ring finger protein 150)
- Scd2 (stearoyl-Coenzyme A desaturase 2)
- Scin (scinderin)
- Scx (scleraxis scleraxis bHLH transcription factor)
- Septin4 (septin 4)
- Sh2d4a (SH2 domain containing 4A)
- Siah2 (siah E3 ubiquitin protein ligase 2)
- Sipa1l2 (signal-induced proliferation-associated 1 like 2)
- Slc16a1 (solute carrier family 16 (monocarboxylic acid transporters), member 1)
- Slc26a2 (solute carrier family 26 (sulfate transporter), member 2)
- Slc35c1 (solute carrier family 35, member C1)
- Slc39a10 (solute carrier family 39 (zinc transporter), member 10)
- Slc41a3 (solute carrier family 41, member 3)
- Slc6a8 (solute carrier family 6 (neurotransmitter transporter, creatine), member 8)
- Slc7a1 (solute carrier family 7 (cationic amino acid transporter, y+ system), member 1)
- Snn (stannin)
- Spon2 (spondin 2, extracellular matrix protein)
- Srf (serum response factor)
- Stx11 (syntaxin 11)
- Styxl2 (serine/threonine/tyrosine interacting like 2)
- Sumo3 (small ubiquitin-like modifier 3)
- Sun3 (Sad1 and UNC84 domain containing 3)
- Synpo2l (synaptopodin 2-like)
- Taf15 (TATA-box binding protein associated factor 15)
- Tmem204 (transmembrane protein 204)
- Tmem268 (transmembrane protein 268)
- Tmem51 (transmembrane protein 51)
- Tmtc2 (transmembrane and tetratricopeptide repeat containing 2)
- Tnfaip2 (tumor necrosis factor, alpha-induced protein 2)
- Tnfaip8 (tumor necrosis factor, alpha-induced protein 8)
- Tnfrsf12a (tumor necrosis factor receptor superfamily, member 12a)
- Uevld (UEV and lactate/malate dehyrogenase domains)
- Ung (uracil DNA glycosylase)
- Utp20 (UTP20 small subunit processome component)
- Vegfa (vascular endothelial growth factor A)
- Vgll1 (vestigial like family member 1)
- Wdr1 (WD repeat domain 1)
- Zc3hc1 (zinc finger, C3HC type 1)
- Zfp629 (zinc finger protein 629)
